# CPC008 PC3 24H-rottlerin ncgc00025228-11-10.0

Organism: Homo sapiens
Source: Enrichr library LINCS L1000 Chem Pert
Set type: genes differentially expressed after treatment with a drug or compound
Resource: https://clue.io/

Up-regulated or higher (70):
ADCYAP1, ADH5, AGO2, AHNAK, ANP32A, AP1M2, AP2S1, APOE, ARHGAP28, ARHGEF3, ASB4, ASRGL1, ASXL2, ATF1, ATP1A1, ATP5F1D, ATXN10, AZGP1P1, BCKDK, BCR, CAPN10, CASP1, CCL25, CDC14B, CDC40,
CDH3, CDHR1, CEP72, CEP76, CFH, CORO1A, CXCR5, DIPK2B, DLEC1, DNAH9, DNAI2, DNASE1L1, DPM2, EDA2R, EHD1, ENPP1, GAS2, GNAS, GYS1, HEBP1, HEXIM1, HLA-DRA, HLF, HLTF, HNRNPH3,
IFNA2, JUN, MAIP1, MLN, NALF2, NOS3, OR2B2, PTK2B, RBM15B, SLC14A2, SLC27A3, SMC1A, SMNDC1, SNCA, SOX11, TBC1D1, TMEM230, TNFAIP8, UBE2C, UBQLN2

Down-regulated or lower (18):
ANK2, ANKRD2, CCKBR, CYP2A7P1, DDX3X, DENR, DNAH6, GRN, KNOP1, MAPKAPK2, NR4A2, NRP1, P4HA2, PAFAH1B3, PHGDH, PRPF4, RECK, SPAG7
